DYRK1A knockdown 96h HCC515
Homo sapiens, Enrichr library L1000 Kinase and GPCR Perturbations

Set type: genes differentially expressed after knockdown, knockout, mutation or overexpression of the named gene
Resource: https://clue.io/

Up-regulated or higher (300):
SLC25A40, N4BP3, ELAC1, C1orf159, METTL25B, PTPN6, NHEJ1, MAU2, ASIC3, FGF23, SUPT6H, SLCO2B1, RPL9, SLC11A1, TAAR2, POLG, BAIAP2, LSR, WNT8B, CCL27, SLC25A23, GGA3, IL21, LINS1, COQ7,
ITGB1BP2, SLC24A1, ERCC6L, GOLGA6A, TRGV5, SERPINA10, ZNF236, SRSF1, EXOC6B, GRK3, MDM2, SULT1E1, SRRT, VPS13D, FRS2, PLOD3, HPS6, MMP16, HAUS5, HNF1A, SMIM2, MAST2, VPS33A, PXMP4, NF1,
ZNF493, CNTLN, OTOR, EEF1A1, MYO15A, EEA1, RELB, CHAF1A, KCNA4, CNOT1, TOM1, MIR600HG, MMP19, HTR1F, KPNA5, RAB6A, COL1A1, GRTP1, NPAP1, GPD2, ZNF287, LOC100506162, C13ORF41, PAFAH1B3, WDR5B,
SIRT6, SPAG11A, CTSD, LOC100130331, RPL17, HDAC6, PWAR5, MED4, ZNF280A, CCT8L2, EXOC7, APC, MAN2B1, MON2, POLDIP3, PPP1R8, CTCF, CACNA2D1, LILRA6, IQSEC3, ZNF480, TBCD, FGFR2, DNAH7, SETD2,
TUBG1, TGFBR1, MBNL2, RPS2P45, ADCY1, TMEM151B, TINF2, RFXAP, DUOX1, MAGEL2, ERBB3, RETREG2, TUBBP5, OR7A17, PDHB, CCDC87, FANCA, ZSWIM1, MOB4, LOC100507009, RGCC, SLC2A8, CCDC93, GRM1, CHM,
MCM3, PMS2P1, RABEP1, SH3GL3, LMO7, GGA1, FCAR, PCDHB12, MAP1A, CD5, TRIM25, SCUBE3, DOCK9, MBTPS2, PIAS2, PKMYT1, EPOR, SGCD, SLC25A10, HTR1E, TMEM238L, CD28, TIMELESS, PACC1, GPC1,
HEMK2, SPRING1, POU4F2, IQCK, TNKS, BTRC, NDRG3, CHRNA10, FEM1B, SLC5A4, LRRC1, TK1, TRAIP, ASIC2, PRUNE1, SEMA3F, RRH, CSNK1G1, PRPSAP1, TNFRSF8, ETV3, ANKFY1, DDX28, DPPA4, DIAPH3,
RNF141, TEX13A, DLGAP2, PIGB, BAHD1, ARNT, DNM1, MKRN3, BLTP1, LOC100287590, SLC19A3, FANCI, PAQR5, ADAMTS13, LAMA2, SSX7, SLC14A2, FLT4, SIVA1, MTNAP1, MIP, ZBTB14, NFKBIB, NEK9, PKDREJ,
TCL6, PPFIA3, NDUFAF5, HCFC1, KCNH1, GNAO1, EPB41L1, ROS1, GPER1, PCDHB11, PIK3CB, CHD4, PLK4, MKS1, MLH1, N4BP2L2-IT2, FBXO40, ARMC7, TEDC2, TADA2A, ADAM22, CMKLR1, ASF1B, PPIA, FAM182B,
MC2R, KCNQ3, LLGL2, CYLC1, ITSN2, TFDP3, SNRNP200, SULT4A1, AARS1, KCNK10, OCLM, PTPRA, AGRP, PIK3R3, MYH14, HUNK, NR2C2, POLR2A, IL12B, BIRC5, IFNGR1, BAP1, FBXO22, KLHL26, CTDSPL,
PAK4, CSNK2A1, CCNA2, RALGAPB, CACFD1, E2F6, C2orf72, MCM3AP, ZBTB40, GHSR, BGN, NCKAP1, MYO7A, RBM12, L3MBTL1, MAP1LC3C, FETUB, LOC646934, SUV39H1, FAM114A2, KCND1, KRT38, HIGD1B, CDK1, KIF4A,
DOCK6, GARNL3, ZNF43, TOP3A, GPRIN2, ULBP1, RNLS, C5AR2, SLC39A9, SCIN, OTUD7B, N4BP1, RAD51, BCL2L11, ZNF282, HNRNPUL1, GALR1, USP7, ZKSCAN3, UNC5B, USP6, MROH9, EYA3, DUS2, AKAP13

Down-regulated or lower (300):
AANAT, ABCD2, ADAM18, ADAMTS7, ADGRB1, ADGRG3, ADRA1A, ADRA1D, AFF3, AGAP2, AKAP5, AMHR2, AMN, AMOT, ANKS1B, APOE, ARL4D, ART1, ART4, ASIC4, ASMTL-AS1, ATXN2L, B3GNT4, BTN2A3P, C3orf36,
CABP5, CACNA1B, CACNA1E, CACNG5, CAPN10, CAPN11, CCDC134, CDC14A, CDKL5, CDKN2A-AS1, CDX4, CEACAM4, CELA2A, CHML, CHRM5, CHRNA4, CHRNA6, CHRNB4, CHRNE, CIITA, COL19A1, CPLANE2, CRACDL, CREB3L1, CRHR1,
CRHR2, CRYBA1, CRYGA, CSN2, CTRL, CXCR1, CYP3A43, CYSLTR1, DENND6B, DGKQ, DHX34, DLGAP1, DNAAF8, DNAJA3, DNAJC6, DNMT1, DOK3, DOT1L, DPYSL4, DRD2, DRD3, DRD4, DTNB, DTX3, DUX1,
EDA, EDRF1, EFR3B, ERICH1, ESRRA, ESS2, ETV2, EZH1, FAM149B1, FAM224A, FAM76A, FBXW10B, FGF16, FGF18, FLJ13224, FOXB1, FOXC2, FOXD3, FOXL1, FSCN2, FSHR, FSTL4, FZD8, GABRG3, GCM2,
GIPR, GJA5, GJC2, GLP2R, GLRX, GNAT1, GNRH2, GPR135, GPR50, GPT, GRB10, GRIK3, GRIN1, GSC2, GSN-AS1, GUCA1A, GUCY2F, H2AP, H3-4, H3C1, H4C1, H4C4, H4C6, H6PD, HEYL,
HGFAC, HTR4, HTRA2, IFNA8, IGLV6-57, IKZF4, IL17A, IL18RAP, IL3, IL4, INPP5K, INTS15, KCNC3, KCNG2, KCNH4, KCNK13, KCNQ1DN, KCNQ4, KIAA0408, KISS1, KLHL35, KLK14, KLK15, KRT37, KRTAP1-3,
KSR1, LALBA, LBX1, LFNG, LHX5, LIM2, LINC00588, LINC02249, LINC03124, LMAN2, LMF2, LOC100129648, LOC100131532, LPAL2, LPL, LRAT, LRIT1, LRP10, LRRC3, LTK, LZTR1, MAGEC3, MAL, MAN1A2, MAPK4,
MBL1P, MC3R, MCFD2, METTL2B, MIA2, MMP17, MOS, MPP2, MS4A2, MTMR1, MTNR1B, MYO7B, NAG18, NOS1, NPHP1, NPPA, NPPC, NR5A1, NTN3, NUP54, OCM2, OMP, OR10H2, OR2B6, OR2F2,
OR2J2, OR2S2, OSGIN2, P2RY4, PAX4, PCDHB17P, PCDHGA9, PDE6A, PDE7B, PDZD7, PHLDB1, PIN1P1, PITPNM3, PIWIL1, PLA2G6, PLEKHH3, PNLIPRP1, POU3F3, PRDM16, PRDM8, PRKAA2, PRKCG, PRMT8, PTGS2, PUS7L,
PYGO1, QSER1, RAB33B, RAB40AL, RAP1GAP, RARS2, RASAL2, RAX, RBM26, RCVRN, RFX1, RPS6, RTEL1, RUNX2, RXFP3, S1PR2, S1PR5, SBF1, SCAND2P, SDAD1, SH3TC2, SHH, SIGLEC8, SLC17A1, SLC25A42,
SLC2A4, SLC6A2, SLC7A4, SLC9A7, SMAD9, SMARCA2, SNRNP27, SP100, SPINT3, SPMAP2, SSTR4, ST8SIA2, TACR1, TAF1A, TAOK2, TBKBP1, TBX10, TECTA, THRA, THUMPD2, TLR6, TMEM183A, TMEM212, TMSB10, TNFRSF4,
TNFSF11, TNFSF12, TNR, TRAV8-3, TRMT2A, TRMT44, TRMU, TRPC7, TSSK1B, TSSK2, TTC38, TTTY2, UCP1, ULK4, USP15, VIPR2, WDR33, WNT1, YAF2, YIPF3, ZNF142, ZNF205-AS1, ZNF391, ZNF771, ZNF79
